Rna Sequencing Ac16 Ac16-Car GSE155312 1
Homo sapiens, Enrichr library RNAseq Automatic GEO Signatures Human

Study: GSE155312
Set type: genes differentially expressed between conditions of a GEO RNA-seq study

Up-regulated or higher (250):
PSTPIP2, DDB1, CYB561A3, RP11-512M8.5, LOX, ACSS3, CXCL8, DPP4, TCEA3, UAP1, ITGA4, POSTN, COL16A1, SRPX, ACTB, C6orf120, AMZ2, C1QTNF1, DCAKD, RRAD, TAF7L, ACAT2, IGDCC4, STK26, PRKDC,
AIG1, NXF3, FIBIN, ADGRG6, TNFSF4, MMP14, CALU, LTBP1, PSMB1, IL1B, MEST, STXBP5, RHOC, FLNC, COL13A1, SEC63, SASH1, NT5DC1, CDKN1A, ITGB1P1, CDC50A, ASCC3, CTNNBIP1, P4HA2, CAPN2,
CLN8, BNC1, ENPP1, SPECC1, KIF26B, TNFRSF10D, TBC1D7, PKIA, AOX1, GTF2H5, TAGLN, ATXN1, MYH10, MAN1A1, MTHFD1L, CD109, FN1, MAP3K4, RARS2, LAMA4, ITGA11, TNC, SORT1, MAN2A1, DST,
SNCA, ELP2, LAMA2, LRP11, CCN1, TPGS2, IBTK, THBS2, SCARA3, HSPB8, ADAM19, COL6A3, MSN, INHBA, NT5DC2, MXRA8, FERMT3, ADGRL2, ARPC2, NIBAN1, PRRX1, COL12A1, TLN1, RPS6KA2, FBN1,
TIMP3, RAB13, VWCE, LAMC1, MICAL2, RALBP1, ALDH1A3, TP53I11, PAG1, TXNDC5, QSOX1, PGM3, CD55, VCAN, SEMA7A, P4HB, COL3A1, EMILIN2, APPL2, ERMP1, LYNX1, TRPA1, PARVB, DPT, LTBP2,
FIG4, RAB32, SYNE1, FYN, EEF1A1, COL1A2, MYH9, WDR1, HEBP2, ACO1, AGAP1, HIVEP2, EZR, COL1A1, HTT, SH3PXD2A, C6orf89, ACTG1, MTURN, CFH, MAPK13, MMP2, ITGAV, GSTA4, PTCHD4,
GALNT2, LOXL2, FSCN1, ME1, CRABP2, ULK2, MOXD1, COX7A2, H6PD, ASB1, GALE, FUCA2, MGST1, KRT19, BCHE, CDCP1, BAG6, MSC, HSPG2, PALLD, SSR1, CERK, RPS12, NRP2, F3,
NPAS2, PTGFRN, ST3GAL1, XG, ITGB3, ECI2, GNL1, RFLNB, CSDE1, AEBP1, MAP3K7, MYO6, IGFBP4, TNS1, SMTN, PTPRF, PFN1, AFDN, COL4A4, OSTM1, CUL7, GALNT1, SMAP1, GDF15, UFL1,
PIGS, IER3, CDK19, ENPP2, PRSS12, PRKCA, EPB41L2, ANPEP, TOX2, TNFRSF10C, NCSTN, ADA, SERPINE1, LEPR, CAPZB, LOXL4, FTL, PSG4, CDH2, PAPPA, SH3D19, GYPC, GPC1, PLOD1, ARRDC4,
ADAM12, INTS10, NFIA, IGF2R, ALDH1A2, KLHL4, FLRT2, POU2F2, NCAM2, TFB1M, FLNA, TMSB4X, FARP1, SC5D, MAST4, GALNT5, ADAMTS2, VARS1, DDOST, HSP90B1, PTK7, HDLBP, NXN, PTPN22, IL24

Down-regulated or lower (250):
ABCA3, AC009950.1, ACSS2, ADAR, ADARB1, ADGRL1, ANK1, ANKFY1, APOBEC3F, APOBEC3G, APOL1, APOL2, APOL3, APOL6, ARRDC3, B2M, B4GALT5, BATF2, BCAM, BLZF1, BST2, C1R, C1S, C4A, C4B,
CA11, CARINH, CASP1, CCL5, CCN3, CD47, CDC25B, CDK18, CEACAM1, CFB, CGREF1, CHD6, CHMP5, CLSTN3, CMPK2, CNP, COCH, CTDSP2, CTDSPL, CXADR, CYP4F2, DBNDD2, DCN, DDIT3, DDX60,
DDX60L, DEPP1, DGLUCY, DHX58, DNAJA1, DTX3L, DUSP4, EEF1A2, EFEMP1, EIF2AK2, ELF1, EPSTI1, FAM111A, FANCD2, FBLN1, FGF13, FGF2, FST, FZD4, GALNT3, GBP1, GBP4, GMPR, GPRC5A, GREM1,
GSDMD, H1-0, HEG1, HELZ2, HERC5, HERC6, HLA-F, IFI16, IFI27, IFI35, IFI44, IFI44L, IFI6, IFIH1, IFIT1, IFIT2, IFIT3, IFIT5, IFITM1, IFITM2, IFITM3, IGFBP2, IGFBP6, IL6, IL6ST,
IL7R, IRF1, IRF7, IRF9, ISG15, ISG20, ITGBL1, ITPK1, JADE2, KIF5C, KLF4, KRT18, KRT80, LAMA5, LAP3, LDHA, LGALS3BP, LGALS9, LRATD2, LY6E, MACROH2A2, MASTL, MDK, MFSD12, MLKL,
MX1, MX2, MYCBP2, MYD88, NAPA, NCF2, NDRG1, NEO1, NFASC, NLRC5, NMI, NR2F1, NRXN3, NUDCD1, NUP210, OAS1, OAS2, OAS3, OASL, OGFR, OLR1, PALM2AKAP2, PARP10, PARP12, PARP14,
PARP9, PATL1, PCGF5, PDGFB, PDZD2, PGAP4, PHF11, PIK3AP1, PLAAT4, PLCB4, PLEKHA4, PLOD2, PLSCR1, PLXNA2, PLXNC1, PMAIP1, PML, PNPT1, PODXL, PPL, PPM1K, PRKD2, PRSS23, PSMB8, PSMB9,
PSME1, PSME2, PTN, PTX3, RAB27B, RARG, RBCK1, RICTOR, RIGI, RNF130, RNF213, RP11-2C24.9, RPL22L1, RSAD2, RTP4, SAMD9, SAMD9L, SAMHD1, SECTM1, SEMA3A, SEMA3D, SEMA6B, SHFL, SHISA5, SLC15A3,
SLC25A28, SLC38A1, SLC5A3, SLC8A1, SP100, SP110, SPTLC2, STAT1, STAT2, STING1, SULF1, SYNE3, SYNPO, TAP1, TAP2, TCF7L1, TCN2, TDRD7, TGIF2, THEMIS2, TLE4, TLR3, TMEM109, TMEM140, TNFRSF11B,
TNFSF10, TRANK1, TREX1, TRIM14, TRIM21, TRIM22, TRIM25, TRIM34, TRIM38, TRIM5, TRIM56, TRIM69, TYMP, UBA7, UBE2L6, UNC93B1, USP18, VAT1L, WARS1, WASHC4, XAF1, ZC3HAV1, ZFP36L2, ZMYND8, ZNFX1
